# PHACTR2

Organism: Homo sapiens
Source: Harmonizome dataset CM4AI KOLF21J CRISPRi Gene Perturbation Atlas
Set type: gene perturbation
Association: gene-gene perturbation associations by differential expression of gene A following perturbation of gene B
Measurement: gene expression by RNA-seq

phosphatase and actin regulator 2.  (NCBI Entrez Gene Database, 9749)

Increased expression (243):
ITGAL, KLK15, PCDHGA9, CHRND, LILRB3, MGAM, PLXNB3, C19orf67, CATSPER3, TYRP1, GZMM, APLN, IL19, EGR2, SQOR, CCN6, B3GNT8, MMP28, GREP1, ZNF98, NPIPA8, PRSS21, RGS11, TEX26, THSD1,
FOXA1, TAS2R5, TNFRSF13C, OR2B6, TAS2R3, RAX, XPNPEP2, TXNDC2, CYP2E1, WDR87, HLX, RNF17, NKX2-6, TNFRSF13B, TBX15, OR1L8, MS4A14, OCM2, CPB1, STMN4, MUC22, KIAA1755, OR6J1, C9orf152, RSPO1,
PEAR1, PDZD9, SLC25A41, KCNJ8, PAX6, SPINT3, XCL1, ASB10, HRG, SCPPPQ1, H1-6, HBG1, ST6GALNAC1, TAS2R60, FMO4, PDF, BDKRB2, ZNF705B, TAF1L, DERPC, CPLANE2, TMDD1, C1orf232, H2BK1, FAM246C,
SPAAR, C20orf204, TUBB8B, CFAP299, H2BW1, UBE2QL1, CNGA3, UGT2A1, TMCO2, CATSPER1, DSG1, OASL, CBY2, PCDHA8, PCDHA2, HBA2, ARHGDIB, HAPLN2, IL5, HNF1A, WNT9B, C9, GTSF1, SAA1, TACR2,
SLAMF6, MYH13, TLR6, SLC22A11, BTNL3, SPATA9, ZMYND10, PRSS55, UTS2B, PTPN22, FGB, OR13A1, COL9A2, TRIM29, GOLGA8T, ALOX15B, FAM25G, NPAS4, PATE2, TRPM5, ALAS2, FNDC9, CLIC3, CTAGE9, GLOD5,
HSD17B13, RABGGTA, SCML4, GOLGA6A, ZNF541, SPATA4, ODF4, LRTM2, LCT, C22orf42, RNF225, SIRPD, CWH43, NT5DC4, GALNT12, MAGEC3, ICAM2, MYLK2, MS4A12, KCNA5, PCDHAC2, ZC3H11B, HPGDS, CNR2, OR6B1,
CD33, R3HDML, CXorf49C, LGALS9C, PLA2G5, GOLGA8Q, LMOD3, CLEC1A, ABCD2, MSLN, THEM5, ST18, HEPACAM, NXF3, PRSS38, RAB7B, C5orf46, NT5C1B, SEL1L2, PENK, DAPL1, CACNG3, DDX42, EGFLAM, GPX2,
SNF8, METTL17, TMEM265, USP7, MCUR1, RILPL2, GALNT9, SLC38A6, PCDHGA12, FEM1A, PIP4K2B, UBQLN2, TMEM106A, LCA5L, AK7, TMEM63B, ZNF100, ANKRD6, HEYL, LARP4, RUNX3, NLRP1, HCRTR1, HLA-A, ZNF652,
NTRK2, EIF1B, PANO1, PREX1, CATSPERD, AMH, IL1RAP, EIF2AK1, PIP5KL1, FAM133B, OGFOD2, SIRAL1, KIFC2, TMED8, PDE6B, B4GALNT1, OPRM1, RAB17, RDH11, ZNF385D, SNTN, TBC1D4, CLCN5, ATP5F1E, LINS1,
MAPKAPK3, ZNF639, HSD11B2, TMEM50B, F11R, STC1, CDC37L1, RANBP17, AFAP1L1, LZTFL1, DDX27, TUBB, OAZ2, ANKMY2, ANKRD54, GNL3, RCOR1, KLHL7

Decreased expression (119):
- PNMA8B (PNMA family member 8B)
- TSLP (thymic stromal lymphopoietin)
- NXPE1 (neurexophilin and PC-esterase domain family member 1)
- CCDC74B (coiled-coil domain containing 74B)
- AQP3 (aquaporin 3 (Gill blood group))
- DUSP26 (dual specificity phosphatase 26)
- LBHD1 (LBH domain containing 1)
- SPDYE6 (speedy/RINGO cell cycle regulator family member E6)
- PLA2G4D (phospholipase A2 group IVD)
- SCARA5 (scavenger receptor class A member 5)
- AKR7L (aldo-keto reductase family 7 like (gene/pseudogene))
- IGFL4 (IGF like family member 4)
- BSND (barttin CLCNK type accessory subunit beta)
- SH2D6 (SH2 domain containing 6)
- LAMP5 (lysosome associated membrane protein 5)
- PTK6 (protein tyrosine kinase 6)
- MYL7 (myosin light chain 7)
- DNAH2 (dynein axonemal heavy chain 2)
- OR2AT4 (olfactory receptor family 2 subfamily AT member 4)
- SLC45A2 (solute carrier family 45 member 2)
- LHFPL7 (LHFPL tetraspan subfamily member 7)
- DEPP1 (DEPP autophagy regulator 1)
- SFTA2 (surfactant associated 2)
- MUC5B (mucin 5B, oligomeric mucus/gel-forming)
- PNLIPRP1 (pancreatic lipase related protein 1)
- LMNTD2 (lamin tail domain containing 2)
- VASN (vasorin)
- DYNLL1 (dynein light chain LC8-type 1)
- GCNT3 (glucosaminyl (N-acetyl) transferase 3, mucin type)
- LOC390937
- PGA5 (pepsinogen A5)
- A4GALT (alpha 1,4-galactosyltransferase (P1PK blood group))
- EAF2 (ELL associated factor 2)
- COPA (coat protein complex I subunit alpha)
- DPPA3 (developmental pluripotency associated 3)
- UBE3A (ubiquitin protein ligase E3A)
- FPGT (fucose-1-phosphate guanylyltransferase)
- RNF122 (ring finger protein 122)
- CCDC125 (coiled-coil domain containing 125)
- DCTN3 (dynactin subunit 3)
- PCDHGA8 (protocadherin gamma subfamily A, 8)
- INTS14 (integrator complex subunit 14)
- PHACTR2 (phosphatase and actin regulator 2)
- TET1 (tet methylcytosine dioxygenase 1)
- SEPTIN5 (septin 5)
- C11orf86 (chromosome 11 open reading frame 86)
- MUC19 (mucin 19, oligomeric (gene/pseudogene))
- MAX (MYC associated transcriptional regulator X)
- LCA5 (lebercilin LCA5)
- TP53TG5 (TP53 target 5)
- RAB19 (RAB19, member RAS oncogene family)
- ATG9B (autophagy related 9B)
- TEKTIP1 (tektin bundle interacting protein 1)
- ACO2 (aconitase 2)
- CTBP2 (C-terminal binding protein 2)
- NBEA (neurobeachin)
- MAPK8 (mitogen-activated protein kinase 8)
- AASS (aminoadipate-semialdehyde synthase)
- ARMC12 (armadillo repeat containing 12)
- YJEFN3 (YjeF N-terminal domain containing 3)
- ANAPC2 (anaphase promoting complex subunit 2)
- MOV10 (Mov10 RNA helicase)
- DNMBP (dynamin binding protein)
- USP14 (ubiquitin specific peptidase 14)
- DMAC2L (distal membrane arm assembly component 2 like)
- SLC27A2 (solute carrier family 27 member 2)
- MARCHF3 (membrane associated ring-CH-type finger 3)
- PNMA8C (PNMA family member 8C)
- PCDHA11 (protocadherin alpha 11)
- PRR19 (proline rich 19)
- IL17D (interleukin 17D)
- CBY3 (chibby family member 3)
- NREP (neuronal regeneration related protein)
- RSPO2 (R-spondin 2)
- PARD6A (par-6 family cell polarity regulator alpha)
- RBBP4 (RB binding protein 4, chromatin remodeling factor)
- FER1L6 (fer-1 like family member 6)
- FASTK (Fas activated serine/threonine kinase)
- NSG2 (neuronal vesicle trafficking associated 2)
- BNC1 (basonuclin zinc finger protein 1)
- CPZ (carboxypeptidase Z)
- KCNK13 (potassium two pore domain channel subfamily K member 13)
- NUTM2G (NUT family member 2G)
- LOX (lysyl oxidase)
- CYTH1 (cytohesin 1)
- PSMG4 (proteasome assembly chaperone 4)
- SRGAP3 (SLIT-ROBO Rho GTPase activating protein 3)
- GCLM (glutamate-cysteine ligase modifier subunit)
- WHRN (whirlin)
- EIF3I (eukaryotic translation initiation factor 3 subunit I)
- NFXL1 (nuclear transcription factor, X-box binding like 1)
- LANCL2 (LanC like glutathione S-transferase 2)
- ZBTB4 (zinc finger and BTB domain containing 4)
- TAF13 (TATA-box binding protein associated factor 13)
- TARBP2 (TARBP2 subunit of RISC loading complex)
- SSH1 (slingshot protein phosphatase 1)
- SNX2 (sorting nexin 2)
- NSMF (NMDA receptor synaptonuclear signaling and neuronal migration factor)
- TYW1B (tRNA-yW synthesizing protein 1 homolog B)
- PLK4 (polo like kinase 4)
- ZDHHC16 (zDHHC palmitoyltransferase 16)
- NEK11 (NIMA related kinase 11)
- ZNF471 (zinc finger protein 471)
- ACTN3 (actinin alpha 3)
- C10orf95 (chromosome 10 open reading frame 95)
- CHAF1A (chromatin assembly factor 1 subunit A)
- GRID1 (glutamate ionotropic receptor delta type subunit 1)
- PATL2 (PAT1 homolog 2)
- RPS19BP1 (ribosomal protein S19 binding protein 1)
- LPCAT2 (lysophosphatidylcholine acyltransferase 2)
- UBL5 (ubiquitin like 5)
- ZBTB43 (zinc finger and BTB domain containing 43)
- SGO2 (shugoshin 2)
- FBLIM1 (filamin binding LIM protein 1)
- CDK3 (cyclin dependent kinase 3)
- TMTC1 (transmembrane O-mannosyltransferase targeting cadherins 1)
- PUM1 (pumilio RNA binding family member 1)
- ADGRG2 (adhesion G protein-coupled receptor G2)
- ME2 (malic enzyme 2)
